Gene list: CPC018 MCF7 24H-cyclosporin a-10.0
Species: Homo sapiens
Database: Enrichr library LINCS L1000 Chem Pert
Set type: genes differentially expressed after treatment with a drug or compound
Resource: https://clue.io/

Up-regulated or higher (120):
PRLH, DTL, CTRB2, CCDC30, TRIM13, DNMT3L, IRS4, PTPN21, DHTKD1, DICER1, YME1L1, GUCY1B1, AASS, IL16, ADCYAP1, ABI3BP, APMAP, C2CD5, UBQLN2, EDA, TMEM230, TAF6, UCP3, RNF34, LMO4,
DGCR6L, MARS1, CPD, HESX1, TJAP1, INVS, CFH, ADH5, PHKA1, EI24, CDC14A, CYP2W1, COPS8, C5, PLCE1, HNRNPA3, DCAF11, ZWILCH, ETV2, CEP83, PAX4, ABI2, ITSN2, CDKN3, CCL25,
BRD3OS, STK10, NPM1, PSPH, HSD17B11, MAGOHB, PLS1, IGHM, ARHGAP12, ACTG1, SLC25A13, HLA-DRA, POLE2, TAPBPL, H2BC8, RAD50, NOX1, ADAMTS7, JADE2, TAF4, PRKAG2, CFAP68, BTF3P11, ALG8, CREB1,
IL22RA1, ITGA4, CHST5, PTGDR, CYP4A11, ATN1, ITPR1, PPARG, HUS1, CCDC144A, FOXC2, CACNG4, OGFRL1, PPFIBP2, GCLC, PTK2B, CBLL1, ZXDB, PNP, TBC1D1, PTPRC, CTNNAL1, DCAF6, EPN2, CRTAP,
KDM4B, ZWINT, SRSF11, PPP3R1, FBXL12, RPA2, APOE, GAPDH, CYP2E1, DSG2, PWP1, CDC14B, ATP2B3, ERLIN1, IL6ST, CEP76, FAH, MVB12B, IDH2, ENPP1

Down-regulated or lower (119):
AAK1, ABHD5, ACOT13, ACTA1, ACTB, ADAM3A, ADAM5, ADCK2, ADCY1, ADGRB3, ADGRE3, ALOX12, ALOX12B, AMD1, ANKRA2, ANKRD2, ANXA5, APAF1, APP, ARHGAP26, ARHGEF40, ARL1, ARMC8, ARSB, ASB1,
ASNS, ATP2A3, ATP2B4, ATP6V1D, ATP8B4, BABAM2, BACH1, BBLN, BCL6, C7, CACNB1, CADM4, CALR, CASP10, CCNB1, CD47, CD7, CDC16, CDH18, CDKL5, CELA2B, CENPA, CHRNA4, CLDN9, CLIC4,
CLTCL1, CNOT4, COL4A6, COL5A1, CRYBB1, CYP1A1, CYP2D6, DAXX, DBN1, DCAKD, DDX19A, DEGS1, DLX4, DNAJC1, DNPH1, EED, EGFR, EIF4EBP1, ELMO1, EVA1B, FERMT2, FEZ2, FGF18, FGFR2, FH,
FKBP4, FLJ11292, FMO2, FOLH1, FRAT2, FUBP1, FXYD3, GAP43, GAS7, GFI1B, GMIP, GML, GNB3, GPX7, GTF2A1, GTF2H4, GTPBP4, GUCY1A2, H2BC5, HADHB, IKBKE, JMJD6, KIF14, KIFBP, NENF,
NQO2, OXCT1, PLSCR1, PLXNA1, PRUNE1, PSME2, PTPRC, RPN1, RSRP1, SACK1E, STAT5B, SYNE2, TBP, TEDC2, TFDP1, TGFBR2, TIMM17B, TOR1A, ZC2HC1C
